# AKT1 knockdown 96h PC3

Organism: Homo sapiens
Source: Enrichr library L1000 Kinase and GPCR Perturbations
Set type: genes differentially expressed after knockdown, knockout, mutation or overexpression of the named gene
Resource: https://clue.io/

Up-regulated or higher (300):
ABL2, ACHE, ACVRL1, ADAMTS13, ADRA1A, AGRP, AIRE, ALDOA, ALX3, ANGPT4, ANO2, AP4S1, AP5Z1, ARHGAP10, ARHGEF15, ARR3, ART1, ASCL3, ASMTL-AS1, ATG10, AVPR1A, AVPR1B, BBS9, BEND5, BMP8A,
BTN2A1, BTN2A2, BTN3A3, CARD14, CBLB, CBX2, CCDC28A, CCDC40, CDKL1, CDX4, CEACAM21, CHAD, CHAT, CHRNA4, CHRNB3, CHRNE, CHST5, CNOT4, CRACDL, CRYBG2, CSNK1E, DBT, DDR1-DT, DGCR6L, DIAPH2-AS1,
DKFZP434A062, DNAH3, DOCK9, DOT1L, DPPA4, DRD2, DRD3, DRICH1, EFR3B, ELP6, EPB41, EPB41L4A, ESRRB, ETV3, EXO5, EXTL1, FAM182B, FAM215A, FARP2, FGF21, FGF8, FHL5, FLJ20712, FLT3LG, FOXH1,
GAB1, GBX1, GDF11, GJA9, GJB4, GNB3, GNPTAB, GPR173, GPR31, GRIA4, GRID2, GRIN1, GRIN2B, GUCY2D, H2AC15, H3C1, H4C7, HCG9, HCN4, HCRTR1, HES2, HEYL, HIC1, HIKESHI, HOXD1,
HOXD3, HOXD9, HR44, HRK, HS6ST1, HSF4, HYDIN, ID2B, IFNA10, IFNA2, IFNA21, IGKV4-1, IGLV1-40, IL36R, IL9R, IMPG2, ITGB1, KCNA1, KCNJ14, KCNJ9, KCNQ4, KDM3A, KIAA1654, KIF25, KIF25-AS1,
KIR2DL4, KIR3DL1, KIR3DS1, KLF8, KLHL35, KLKB1, KRT19P2, KRT32, L3MBTL1, LCN2, LENEP, LINC00260, LINC00574, LINC00588, LINC01711, LOC100093698, LOC145678, LOC257152, LOC389906, LOC441204, LOC729164, LOC79999, LRIT1, LRRN2, LY6G6E,
MANBA, MAP3K10, MAPK11, MASP1, MCF2, MCUB, MED25, MFSD11, MGC4859, MLLT3, MOCS1, MT4, MTCL2, MTMR10, MUSK, MYCT1, MYT1, NAG18, NAGPA, NBR2, NCR1, NCR2, NEU3, NEUROD4, NOVA2,
NOX3, NPFFR1, NPHP1, NPVF, NR2E3, NRL, NUDT7, OPRD1, OR10C1, OR2B2, OR2H2, OR2J2, P2RX2, P2RX6, P2RY10, PAPOLB, PAX1, PAX3, PCDH11X, PCDHA2, PCDHGA9, PDCD1LG2, PDE4C, PDGFB, PDZD7,
PGS1, PHAF1, PKDREJ, PMFBP1, PODNL1, POSTN, POU5F1P4, PPARD, PPP1R37, PPP4R4, PPY2P, PRDM11, PRO2964, PSG1, PSG11, PTGDR2, PTPRB, PURG, RAP1GAP, RASAL2, RASL11B, RGR, RHBDF2, RNF17, RPL12,
RPL22, RPL7, RPS2P45, RPS3A, RS1, RSAD2, S1PR2, SARDH, SCIN, SCN10A, SCN8A, SEC14L4, SEMA6B, SH2D3A, SHARPIN, SHOX, SIX5, SLC22A17, SLC24A2, SLC25A30, SLC25A6, SLC26A1, SLC28A1, SLC28A2, SLC35G2,
SLC49A3, SMG6, SMG7-AS1, SMIM2, SMNDC1, SPACA1, SPRING1, SPTBN5, SSTR1, ST3GAL5, STK38, SYN3, SYP, SYT12, TAAR3P, TAOK1, TBX2, TDRKH, TEX41, TLE6, TMEM143, TMUB2, TNFRSF11A, TOX4, TP53AIP1,
TPT1P8, TRA2A, TRHR, TRIM10, TRMT9B, TRPC3, TRPC5, TRPM1, TTC21B, TTTY2, TULP1, UBC, ULK4, UNC93A, USP22, WDTC1, WHR1, WNT1, WRNIP1, XKR8, ZC3H7B, ZNF154, ZNF335, ZNF816, ZPR1P1

Down-regulated or lower (300):
THAP11, TIMM13, RPS13, RAB2A, PARP1, AMELY, PEX3, C6orf15, CENPB, HNRNPA2B1, TSKU, ATAD3A, VCPIP1, SHCBP1L, CASR, ADGB, DUS2, SMIM8, C13ORF41, KRI1, SLC5A12, C10orf88, C2CD5, DDX10, C3orf36,
S100A5, ANKS1B, ABCB9, MCM3, LOC100127886, RNF121, SLC18A1, AMHR2, SERPINB6, CEP170B, ZBTB33, TBC1D29P, TNIK, E2F1, IGHG1, CPLANE1, PHEX, ZNF174, NAXD, LMTK2, ABI2, RANBP1, TRAPPC12, HRH3, DCAF17,
MIA2, PLOD1, APH1B, CEP170, SUV39H1, PIK3R4, SP3, MON1B, KRT83, MIEF1, FBXO22, RXYLT1, SPATA1, ARIH2, ZC2HC1C, MTHFD1, MRPS14, CYP2U1, AKR7A2, MKRN3, SLC35H1, PPARA, RGS6, RFXAP, PTGER3,
LOC284244, WNT2, ZNF318, IFT54, FAH, NT5DC2, KATNB1, BAG3, HTR1D, CYB5A, CIAO1, TMPO, CNOT1, RO60, MON2, KHDRBS1, UCP3, DCTN1, NRF1, PSMB1, UBTF, PPP2R5A, NECTIN1, PIGO, OSGIN2,
GABRA3, RNF126, TTC38, MOS, SIVA1, PIK3R2, CRELD2, GEMIN4, CREBZF, CTF1, ZNF211, INTS14, C16orf95, MRPL11, XCR1, HLCS, CYTH3, KPNA3, NAT8B, TRAF3IP3, BORA, IGH, ASF1B, LRRC61, RGP1,
HMGB1, LIMD1, MAD1L1, GTSE1, CRYGC, WWOX, PPIA, IL16, CRH, MSH6, AAAS, CNDP2, NR2F6, EMSY, ARHGEF12, POLA1, CHRD, SLC25A20, RAN, PCLAF, TMEM109, TRIP11, GMPS, TSPY1, PRODH2,
MPPED1, BUB1, RRP1B, IL21, POLR2C, BACE1, MTG1, CCNB1, TIMELESS, PARVB, MYBL2, MAGEB4, N4BP2L2-IT2, MCRS1, GALK2, TIMM23, ZSCAN5A, SERGEF, FHL3, MTFR1, PHF2, TRPV6, PELI2, PKLR, CDC25C,
CLCNKB, KRTAP1-3, TPCN1, MS4A5, R3HDM1, CEMIP2, CASC3, ADAM3A, TNKS, TDO2, VPS4A, PKNOX1, TMC7, CDH8, FFAR3, CEP63, FABP5, PAOX, STUB1, ZNF200, PSD4, TUBA8, ANP32CP, SPA17, NF2,
DPF1, ODF2, RPL41, DNAJC22, GLE1, MEX3D, CSTF1, WIPF2, SAP130, DTNB, LOC388796, CKLF, SNTB2, DMC1, CHPF, GABRG3, EIF4ENIF1, H4C6, BMP8B, HIRIP3, TUBB7P, ZNF639, RFX3, NUP88, KIF20B,
HSP90AA1, PRKAA2, NADK, COG4, PPM1G, MYT1L, VDAC2, ZFP64, ADCYAP1, HAUS5, UBE4A, ARHGEF26, ILK, MRM1, EP400, CDK3, RPH3A, KRTAP5-9, FASTKD2, KIAA0586, CTDP1, UCHL5, ABO, PCDHA3, COG2,
IFI35, ZFPL1, RPS18, ARHGAP15, NIN, RERE, TSSC4, SLC4A5, TLR6, DLGAP1, GIPR, YTHDC2, SLC19A1, MECR, ANKRD26, HS3ST3A1, NPAT, PMS1, SGPL1, ETFB, EYA3, FBXL8, TASOR, ACR, HNRNPU,
TBC1D10B, PRKAG1, NUP43, OGFOD2, GNAS, OR1A1, PACS2, GABARAPL3, ILF3, OAZ3, CATSPERB, POLR1F, GLRA2, PRUNE1, EDRF1, B9D1, NR1H3, TBL1Y, GINS3, TPSD1, AKT1, LIG3, INF2, RAB8A, TLE3
